Set: PPBP
Species: Homo sapiens
Database: Harmonizome dataset LINCS L1000 CMAP CRISPR Knockout Consensus Signatures
Description: pro-platelet basic protein (chemokine (C-X-C motif) ligand 7). The protein encoded by this gene is a platelet-derived growth factor that belongs to the CXC chemokine family. This growth factor is a potent chemoattractant and activator of neutrophils. It has been shown to stimulate various cellular processes including DNA synthesis, mitosis, glycolysis, intracellular cAMP accumulation, prostaglandin E2 secretion, and synthesis of hyaluronic acid and sulfated glycosaminoglycan. It also stimulates the formation and secretion of plasminogen activator by synovial cells. The protein also is an antimicrobial protein with bactericidal and antifungal activity. [provided by RefSeq, Nov 2014] (NCBI Entrez Gene Database, 5473)
Link: https://ncbi.nlm.nih.gov/gene/5473
Set type: gene perturbation
Association: gene-gene associations by differential expression of gene A following perturbation of gene B
Measurement: gene expression by L1000 assay

Increased expression (249):
PCNA ALDH1A1 DHRS2 CD9 KRT18 PRDX2 CTSZ TGFBR2 KRT19 NBPF10 MMP2 CHP1 ANPEP S100A11 HP POLR2D PHACTR2 AEBP1 SLC25A13 SLIT2 LEF1 TGIF1 PLBD1 MICAL2 LGR5
AKR1C2 FBLN1 HMGB1 SORL1 SPINK1 AGR2 CHD7 GOLIM4 SFRP4 RNPS1 GATA2 SMAD7 AUTS2 STK39 LRIG1 EPCAM WFDC2 ANKRD11 MFHAS1 H2AX PRKCZ TBL1X IKZF1 ENC1 ABAT
SPRY2 PBK CACNA2D2 CUX1 SERPINA1 TFF3 PTGIS TCL1A BTG2 TENM4 SULF1 COMP ENTPD4 MLXIP F2RL1 TPSAB1 ALB MYB GPX2 ZNF423 PDIA4 KRAS PCP4 MBL2 DCPH1
POU2AF1 FOXO1 CRISPLD2 AKR1C1 SNX7 TYMS IL1R1 RTN3 GNA11 PIK3R1 EML3 RBPMS ELN GPC3 AURKB ACSM3 TTC39A VTCN1 CEL RARRES2 EPHX1 NSMF MYO5C TACC3 APOH
BMP4 ST14 SCAMP1 STC2 NOP56 CHD4 ANP32E P2RX5 SLC46A3 AK1 SIRT3 ADD3 GAS7 CAPN1 EXPH5 EIF4G1 TOP2B SEL1L3 PPM1H TAX1BP3 MB HOXB6 MCOLN1 BRD2 BGN
ADAM9 PTCH1 KLF5 TCF4 BACH2 MPZL2 NAA15 ALDH3A2 RRBP1 FUT8 PFN2 CNTNAP2 FADS3 PGGHG CALCA HNRNPA3 P4HTM MECOM SOX2 SNRNP70 ARAP1 MCM7 SELENBP1 PSRC1 GSTT1
ACSL1 HMGCS2 SLC19A2 RESF1 PFKL CPA3 ADSL SLC2A6 ADAM10 PNN MAPK8IP3 FUCA1 SLC26A2 BAG2 SC5D KLF13 SOX17 HGD MYH11 GOLGA8A MRPS30 DACT1 SYNE1 KDELR3 PTGDR
SCNN1A ADGRL2 IPO5 TMEM260 FAAH XIC ISLR MYC TSPYL5 GAS6 SLC38A1 TMPRSS4 TNK2 RBL2 CTNNAL1 B4GALT1 TAF15 STK26 ESRP2 HNRNPDL CNOT7 ADD1 DSP SFRP1 MAP7
KIF1B HYOU1 SPIN1 DNAJC3 DDAH1 CBX6 HSPG2 CST3 COL16A1 TMEM267 MMP14 BTBD3 LTBP1 BIK DPT IQGAP2 SYT11 ZBED5 APMAP ELAC2 COL9A3 ANKRD10 DYNC1LI2 TRIO MGP
GLUL NEAT1 MAEA AVL9 DHCR24 PAXIP1 CDK5R1 S100A4 TUBB4B CES1 VPS16 CDKN1B NOTCH1 HMGB3 ICA1 USP20 PAX5 DNMT1 PTPRA CDH1 COL6A1 NR2F1 HNRNPA2B1 ZCCHC14

Decreased expression (249):
KYNU, TNFSF10, MEF2C, IFI44, GRB7, GJA1, IFI44L, IFIT1, HERC5, IFI27, RPS4Y1, COG7, IFIT3, S100A7, ATF3, IFI6, PDE4B, ARNT2, MYBPC1, TNNT1, PPP1R3C, GATM, MX1, SH2B3, TFAP2C,
PAPSS2, EEF1A2, CD40, CASP10, RSAD2, RTN2, STOM, SPINK2, SRGN, LPAR6, CAMK2N1, CSTA, HOPX, LAMP3, TUBA1A, DNAJA3, NPTX2, BBOX1, GPM6A, MX2, CALML5, OAS3, USP18, LGALS1, NTRK2,
AQP1, TUBB2A, FKBP4, IFIT5, LMO2, FABP7, ISG15, UBE2L6, SKIC8, TMEM268, CXCL10, CAV1, LYPD3, CYBRD1, OAS2, TMEM45A, GPX1, CA2, ORC1, OAS1, MYO1C, PDZK1IP1, DUSP5, OLFM1, CD36,
KRT14, MYOT, NXT2, ANOS1, PSMB9, MYL1, VNN1, GPRC5B, DRC9, ATOX1, EIF1AY, PADI2, KRT5, SLC1A1, LGALS13, CCP110, SAT1, SOX9, ALCAM, ISG20, NPY1R, SEZ6L2, GSDME, SH3GLB1, REEP1,
MYL11, C1orf115, FHL1, NQO2, DAXX, AMZ2, TGFBI, WIF1, FABP4, ARMCX1, CHMP5, PDLIM5, IER2, LST1, CXCL14, DMD, JCHAIN, DNAJB9, AVPI1, ADRA2A, H1-2, PSAP, IFIT2, MAP4K4, CLEC2B,
RPL36, AQP3, MYL2, ACTN2, RPP40, TESK1, IFI16, GYPC, CHST15, SP110, VEGFA, H2BC5, KRT81, ACOT9, ACTA1, SCRG1, CPS1, FRZB, CRYAB, COL21A1, MXI1, IER5, PYCARD, RFTN1, CHPT1,
SNX10, FSCN1, CD86, KLHL41, BAMBI, RPS14P3, CKM, IRF7, GBP1, UQCRC2, NVL, HLA-B, KMO, INAVA, SLC5A6, RAPGEF2, KCTD12, SMPX, CD93, PGAP3, TNNI1, HILPDA, HNMT, RAB38, IL15,
NEBL, GALC, CHN1, SERPINB9, GSTO1, ELOVL4, NDUFB5, SCGB1D2, RAB4A, PTEN, CEBPB, AKR7A2, SYNM, TEAD4, ITPRID2, TMED3, TTN, DHRS9, CSGALNACT1, PRUNE2, HINT1, GIMAP6, H2AC6, DOCK4, OLFML2A,
CYP26B1, ADA, MYH3, C1orf54, RSL1D1, RAB8B, PKIA, SPARCL1, CORO1C, ACOX2, TMEM59, ALDH5A1, RHOC, PDLIM3, IFIH1, WWC1, SH3BGR, SEMA6A, ECI2, BPHL, POPDC3, PPP2R3A, CLDN10, BAALC, VDAC1,
JPT1, HLA-F, EIF3I, CEP15, UBFD1, SHC1, RIGI, GIMAP4, CXCL2, SSPN, CXCL11, COCH, KCNN4, EVI2A, SLN, CD44, EAF2, LRP4, KIF2C, CCN2, TMEM14B, SGCG, C19orf53, VIM
